Set: Mst1 Foxo1 Umbilical Vein GSE116033 1
Species: Homo sapiens
Database: Enrichr library RNAseq Automatic GEO Signatures Human
Study: GSE116033
Set type: genes differentially expressed between conditions of a GEO RNA-seq study

Up-regulated or higher (250):
AC011043.1 ACO1 ADAM19 ADAMTS7 ADD3 ADGRA3 ALDH7A1 AMIGO2 ANGPTL4 APLP1 APOLD1 APPL2 ATOSB BGN BMP4 BNIP3L BTG2 CADM4 CBLB CCDC80 CCNG1 CCNG2 CCNJ CCNJL CDH13
CDH2 CDKN1A CDKN1B CDS2 CEP126 CEP68 CERK CHD3 CMBL COL18A1 COL4A1 COL4A2 COL5A1 COLGALT1 CPE CTNNBIP1 CTXN1 CXADR CYFIP2 CYYR1 DBN1 DBNDD1 DCAF6 DCBLD1 DCHS1
DCUN1D3 DIPK2B DNAH8 DPYSL3 DPYSL4 DRAXIN EDIL3 EEF1A1 EEF1A2 EFNB2 EIF4B EMCN ENC1 EPHB1 EVL EXOC3L2 F2RL2 FAM124B FAM171A1 FAM171A2 FAM234B FAM89B FARP1 FLRT2 FN1
FOXC2 FRMD3 FSCN1 FSTL1 GALC GALNT10 GALNT2 GASK1B GDF11 GDF15 GDI1 GET1 GJA1 GJA5 GLIPR2 GOLGA2P7 GPC1 GPC2 GPX3 GTF2IP4 H3-3A HHIP HMGB3 HOMER3 HOXA3
HOXA9 IL13RA1 INKA2 ITGAV ITM2A ITPKB JAG2 KDM1A KDM4B KDM5B KLHL13 KLHL6 KLHL7 KRT7 LFNG LRRC17 LTBP2 LYPD1 MAFB MARCKSL1 MEDAG MEGF6 MEST MEX3A MEX3B
MFAP2 MFGE8 MGARP MIDN MIMS2 MMP10 MMP2 MN1 MRC2 MSI2 MTRNR2L1 MTRNR2L12 MTRNR2L8 MXD4 MXI1 MYO1D NACC2 NEGR1 NISCH NNAT NREP NT5DC2 NUDT4 NXN NYNRIN
OPN3 PABPC1 PALLD PAM PARD6G PBXIP1 PCNP PCYOX1 PDCD4 PIDD1 PIK3IP1 PIK3R3 PLK2 PLPPR3 PLTP PLVAP PMEPA1 PRCP PSTPIP2 PTK7 PXDN QTMAN RAB3B RAB40B RALA
RALGDS RGS3 RGS5 RHOJ RPS6KA2 SAMTOR SCD5 SDC3 SEMA3G SEMA4C SEMA6C SERPINE2 SESN1 SHC2 SLC12A4 SLC27A1 SLC29A4 SLC39A6 SLC40A1 SLC43A2 SLC6A8 SLC9A7 SMAD7 SMARCE1 SNN
SOX17 SOX4 SPECC1 SPSB1 STAB1 STRBP SULF2 SUMF1 SUSD5 TBC1D14 TEAD2 TEAD3 TES TFDP2 TGFB2 TGFBR1 TLE2 TMC7 TMEM132A TMEM200A TMEM35A TNFRSF10D TNFSF15 TOX2 TP53I11
TP53I3 TP53INP1 TRAF4 TRIM16 TRO TSC22D1 TSPAN11 TSPAN13 TTC3 TUBB3 TXNDC5 UBE2E3 VEGFA VWCE WFS1 WSB2 YPEL3 YPEL5 ZFAND5 ZFTA ZMAT3 ZNF117 ZNF385A ZSCAN2 ZSCAN31

Down-regulated or lower (250):
DHX58, TDRD7, C19orf33, SAMD9, SQOR, APOBEC3G, TNFSF18, SLCO2A1, CCND3, MYD88, NCAPG, C1R, TRIM14, HLA-B, GALNT12, IFI44L, HLA-F, PLSCR1, IFI35, CD55, TUBA4A, USP18, CARD16, FAM107B, IFI27,
ESM1, INSIG1, BATF2, HSPA12B, GINS1, CFB, DUSP5, HES4, SQLE, TMEM106A, TLR3, SAMHD1, IFIT1, JADE2, TNFRSF6B, PLCG2, RBCK1, RIGI, MME, GPR180, CASP1, BTN3A3, IGFBP6, SLC38A5, TRIM69,
XAF1, PSMB8, TSPAN4, SEC14L2, EPSTI1, CXCL11, APOL1, KIF11, IDO1, SLC7A5, SEMA3F, TNFRSF1B, HERC5, IFITM1, RNF114, EIF2AK2, PI16, AIFM2, CCNYL1, IL4I1, PODXL, B2M, BTN3A1, IFI6, NLRC5,
GIMAP2, PSMB10, ACBD5, HMGA2, HPSE, OAS2, DUSP1, LSS, LAP3, MALL, PPM1K, APOL3, CEBPD, CD68, MX1, OASL, RSAD2, ZNFX1, CMTR1, KLF4, IFI44, OAS3, IFIT5, PSMB9, ETV7,
CLDN7, ATF3, SAMD9L, B3GALNT1, MX2, TNFSF13B, CFH, UBA7, RPGR, IFIH1, IRF9, CDC25B, TAPBPL, GCH1, IFIT2, IRF1, PLEKHO2, PDE2A, GSDMD, WARS1, TMEM140, ADAMTS1, ISG15, GUCD1, PI4K2B,
CCL5, CEACAM1, LAMP3, SEMA3A, SLC41A2, SLC15A3, NT5C3A, ANGPT2, MOV10, ACSL3, UBE2L6, STAT2, SLC25A28, IFIT3, IRF7, ISG20, ITGB4, ITGA3, RHBDF2, APOL6, SPOCD1, TYMP, SP100, PTGER4, ADGRG1,
BRIP1, LGALS9, FAM107A, APOBEC3B, CD47, ANXA3, CASP4, PNPT1, PARP12, BIRC3, MLKL, TAP1, FKBP5, APOL2, TENT5A, RNF149, AKT1, STEAP1, HLA-A, UPP1, SP110, TMEM62, CD40, GBP1, GIMAP7,
HERC6, ACSL5, DDX60, GBP3, TAP2, TRIM21, TNFSF10, STAT6, GMPR, NMI, PML, PARP3, OAS1, IFITM3, THEMIS2, TRIM22, IL15RA, GABBR2, PLCB2, MPZL2, OGFR, ADRB2, MGP, AMD1, HIRA,
IRS2, DEK, CMPK2, BST2, SECTM1, GBP4, GTPBP1, PARP14, LGALS3BP, H1-0, UNC93B1, CTSS, SEC23B, LPCAT4, TCF19, PLAAT4, NT5E, EML2, HELZ2, PLAT, FST, PHF11, PARP9, OPTN, IFI30,
STRIP2, SHFL, RTP4, NAMPT, PLEKHA4, MASTL, ATP1B1, DDX60L, CCBE1, IL18R1, BTN3A2, LY6E, SAT1, PDCD1LG2, P2RX4, FBXO6, MFSD12, STAT1, ARL2BP, IDI1, GIMAP8, DTX3L, IFI16, PARP10, HLA-C
